# CPC006 HT29 24H-qs 11-10.0

Organism: Homo sapiens
Source: Enrichr library LINCS L1000 Chem Pert
Set type: genes differentially expressed after treatment with a drug or compound
Resource: https://clue.io/

Up-regulated or higher (105):
- PRAMEF11 (PRAME family member 11)
- PTPRF (protein tyrosine phosphatase receptor type F)
- RAB21 (RAB21, member RAS oncogene family)
- CDK13 (cyclin dependent kinase 13)
- GM2A (ganglioside GM2 activator)
- BCLAF1 (BCL2 associated transcription factor 1)
- ARHGEF3 (Rho guanine nucleotide exchange factor 3)
- ACTL6A (actin like 6A)
- CDC14A (cell division cycle 14A)
- HECW1 (HECT, C2 and WW domain containing E3 ubiquitin protein ligase 1)
- EIF1AX (eukaryotic translation initiation factor 1A X-linked)
- EDA2R (ectodysplasin A2 receptor)
- WASHC3 (WASH complex subunit 3)
- MRPL12 (mitochondrial ribosomal protein L12)
- FMO3 (flavin containing dimethylaniline monoxygenase 3)
- GATA1 (GATA binding protein 1)
- OR10J1 (olfactory receptor family 10 subfamily J member 1)
- KRT5 (keratin 5)
- GGT1 (gamma-glutamyltransferase 1)
- MTHFR (methylenetetrahydrofolate reductase)
- CDH3 (cadherin 3)
- SLC39A4 (solute carrier family 39 member 4)
- DDX19A (DEAD-box helicase 19A)
- ATF2 (activating transcription factor 2)
- IDUA (alpha-L-iduronidase)
- ANAPC5 (anaphase promoting complex subunit 5)
- ARIH1 (ariadne RBR E3 ubiquitin protein ligase 1)
- GP9 (glycoprotein IX platelet)
- B4GALNT1 (beta-1,4-N-acetyl-galactosaminyltransferase 1)
- AVIL (advillin)
- HLF (HLF transcription factor, PAR bZIP family member)
- DUSP22 (dual specificity phosphatase 22)
- ADH5 (alcohol dehydrogenase 5 (class III), chi polypeptide)
- GALNT3 (polypeptide N-acetylgalactosaminyltransferase 3)
- CLEC16A (C-type lectin domain containing 16A)
- PKLR (pyruvate kinase L/R)
- FGFR2 (fibroblast growth factor receptor 2)
- KCND3 (potassium voltage-gated channel subfamily D member 3)
- CD58 (CD58 molecule)
- ASB6 (ankyrin repeat and SOCS box containing 6)
- APOE (apolipoprotein E)
- SOX11 (SRY-box transcription factor 11)
- DGCR8 (DGCR8 microprocessor complex subunit)
- MLEC (malectin)
- ZNF816 (zinc finger protein 816)
- BTG4 (BTG anti-proliferation factor 4)
- WSB2 (WD repeat and SOCS box containing 2)
- ZNF813 (zinc finger protein 813)
- PKP3 (plakophilin 3)
- AK2 (adenylate kinase 2)
- IGHM (immunoglobulin heavy constant mu)
- ATP2B1 (ATPase plasma membrane Ca2+ transporting 1)
- DNASE1L2 (deoxyribonuclease 1 like 2)
- NPPB (natriuretic peptide B)
- TMEM50A (transmembrane protein 50A)
- CFH (complement factor H)
- NR4A3 (nuclear receptor subfamily 4 group A member 3)
- EPRS1 (glutamyl-prolyl-tRNA synthetase 1)
- AOX1 (aldehyde oxidase 1)
- CCNI (cyclin I)
- ARMC6 (armadillo repeat containing 6)
- ABR (ABR activator of RhoGEF and GTPase)
- MPC2 (mitochondrial pyruvate carrier 2)
- HMX1 (H6 family homeobox 1)
- DGCR6L (DiGeorge syndrome critical region gene 6 like)
- RTN3 (reticulon 3)
- NPHP4 (nephrocystin 4)
- ASPN (asporin)
- FHL5 (four and a half LIM domains 5)
- CA4 (carbonic anhydrase 4)
- ALDH1L1 (aldehyde dehydrogenase 1 family member L1)
- GART (phosphoribosylglycinamide formyltransferase, phosphoribosylglycinamide synthetase, phosphoribosylaminoimidazole synthetase)
- DYRK2 (dual specificity tyrosine phosphorylation regulated kinase 2)
- ACTG1 (actin gamma 1)
- GTPBP8 (GTP binding protein 8)
- WNT7A (Wnt family member 7A)
- CARTPT (CART prepropeptide)
- ADCYAP1 (adenylate cyclase activating polypeptide 1)
- HEXB (hexosaminidase subunit beta)
- DKFZP434A062 (uncharacterized LOC26102)
- GOLGA3 (golgin A3)
- KIAA0753 (KIAA0753)
- ATXN2L (ataxin 2 like)
- DCTD (dCMP deaminase)
- GGTLC1 (gamma-glutamyltransferase light chain 1)
- CAV2 (caveolin 2)
- CLEC4M (C-type lectin domain family 4 member M)
- AGL (amylo-alpha-1,6-glucosidase and 4-alpha-glucanotransferase)
- APOOL (apolipoprotein O like)
- CHI3L1 (chitinase 3 like 1)
- ACOX1 (acyl-CoA oxidase 1)
- CALY (calcyon neuron specific vesicular protein)
- CCDC106 (coiled-coil domain containing 106)
- TAF1D (TATA-box binding protein associated factor, RNA polymerase I subunit D)
- GALR2 (galanin receptor 2)
- PROS1 (protein S)
- BCAP29 (B cell receptor associated protein 29)
- ITGA4 (integrin subunit alpha 4)
- JPT2 (Jupiter microtubule associated homolog 2)
- AIRIM (AFG2 interacting ribosome maturation factor)
- TIMP3 (TIMP metallopeptidase inhibitor 3)
- ATP6V0C (ATPase H+ transporting V0 subunit c)
- ASF1B (anti-silencing function 1B histone chaperone)
- QPCTL (glutaminyl-peptide cyclotransferase like)
- NOP14-AS1 (NOP14 antisense RNA 1)

Down-regulated or lower (45):
CDK10 LINC00588 CYP2A6 KHDRBS3 ECEL1 NPC1 HBB C6orf62 CALML4 ITGB3 CCPG1 EID1 DRAM1 MAU2 DNAJC24 ARHGAP33 HMGCS1 MTF2 FOXG1 ERP44 URI1 JMJD7 CPS1-IT1 CD7 PLCB3
LIMCH1 PRY DEPDC5 MBNL1 ACKR4 RARB CXCL13 COL6A1 KAT7 ATP8B2 PNLIPRP2 CCNH PMPCA CAPRIN1 DKC1 NUP133 PRKACA CREBBP DDB2 PDIA6
